# CPC006 PC3 24H-abt-751-10.0

Organism: Homo sapiens
Source: Enrichr library LINCS L1000 Chem Pert
Set type: genes differentially expressed after treatment with a drug or compound
Resource: https://clue.io/

Up-regulated or higher (51):
ACAA2 ACAN ADAM17 ANXA11 AQP1 ARHGEF6 ARIH1 BAZ2A BRAP CACNG4 CACNG5 CASC3 CCDC170 CCKBR CCL18 CENPS CLDN7 CPS1-IT1 CROCC CTBP2 CTDSP2 CTDSPL CTRB2 CYP51A1 DDR1
DERA DLG3 EGLN1 EIF1AY EMC7 EPOR ERG FBXL6 FSD1 GNB2 HLA-DRB6 HNRNPH2 HOMER2 HROB NFATC4 ODR4 OXCT1 P4HA2 PHKB PLGRKT PPP1R14B PRC1 RPN1 SGF29 SMNDC1
VPS26C

Down-regulated or lower (109):
- ACOX1 (acyl-CoA oxidase 1)
- ACTB (actin beta)
- ADAM5 (ADAM metallopeptidase domain 5 (pseudogene))
- ADAMTS7 (ADAM metallopeptidase with thrombospondin type 1 motif 7)
- ADGRE3 (adhesion G protein-coupled receptor E3)
- AGGF1 (angiogenic factor with G-patch and FHA domains 1)
- ALDH9A1 (aldehyde dehydrogenase 9 family member A1)
- ALDOA (aldolase, fructose-bisphosphate A)
- ALG8 (ALG8 alpha-1,3-glucosyltransferase)
- AMBRA1 (autophagy and beclin 1 regulator 1)
- AMD1 (adenosylmethionine decarboxylase 1)
- ANKHD1 (ankyrin repeat and KH domain containing 1)
- ANKRD12 (ankyrin repeat domain 12)
- APOE (apolipoprotein E)
- APRT (adenine phosphoribosyltransferase)
- APTX (aprataxin)
- ASTN1 (astrotactin 1)
- ATP2A3 (ATPase sarcoplasmic/endoplasmic reticulum Ca2+ transporting 3)
- BCAR3 (BCAR3 adaptor protein, NSP family member)
- BCL2 (BCL2 apoptosis regulator)
- BCL6 (BCL6 transcription repressor)
- CA4 (carbonic anhydrase 4)
- CALU (calumenin)
- CCDC40 (coiled-coil domain 40 molecular ruler complex subunit)
- CCL5 (C-C motif chemokine ligand 5)
- CCNK (cyclin K)
- CD80 (CD80 molecule)
- CDC16 (cell division cycle 16)
- CDK4 (cyclin dependent kinase 4)
- CES3 (carboxylesterase 3)
- CHRNA4 (cholinergic receptor nicotinic alpha 4 subunit)
- CHRNE (cholinergic receptor nicotinic epsilon subunit)
- CIAPIN1 (cytokine induced apoptosis inhibitor 1)
- CLDN11 (claudin 11)
- CLEC1B (C-type lectin domain family 1 member B)
- CLN3 (CLN3 lysosomal/endosomal transmembrane protein, battenin)
- CLTC (clathrin heavy chain)
- CNOT3 (CCR4-NOT transcription complex subunit 3)
- CNOT4 (CCR4-NOT transcription complex subunit 4)
- CNOT8 (CCR4-NOT transcription complex subunit 8)
- COCH (cochlin)
- COX7B (cytochrome c oxidase subunit 7B)
- CPNE6 (copine 6)
- CTSE (cathepsin E)
- CYCS (cytochrome c, somatic)
- DAPK3 (death associated protein kinase 3)
- DCP1A (decapping mRNA 1A)
- DDX3X (DEAD-box helicase 3 X-linked)
- DNASE2 (deoxyribonuclease 2, lysosomal)
- DUSP3 (dual specificity phosphatase 3)
- ECPAS (Ecm29 proteasome adaptor and scaffold)
- EIF1AX (eukaryotic translation initiation factor 1A X-linked)
- EIF3H (eukaryotic translation initiation factor 3 subunit H)
- EIF4EBP1 (eukaryotic translation initiation factor 4E binding protein 1)
- ELAVL1 (ELAV like RNA binding protein 1)
- EPHB2 (EPH receptor B2)
- ERO1A (endoplasmic reticulum oxidoreductase 1 alpha)
- FERMT2 (FERM domain containing kindlin 2)
- FOLH1 (folate hydrolase 1)
- FZD1 (frizzled class receptor 1)
- GNAS (GNAS complex locus)
- GPD2 (glycerol-3-phosphate dehydrogenase 2)
- GRM4 (glutamate metabotropic receptor 4)
- GUCY1A2 (guanylate cyclase 1 soluble subunit alpha 2)
- H2AC4 (H2A clustered histone 4)
- H2AC6 (H2A clustered histone 6)
- HAVCR1 (hepatitis A virus cellular receptor 1)
- HDAC6 (histone deacetylase 6)
- ID4 (inhibitor of DNA binding 4)
- IFI44L (interferon induced protein 44 like)
- IGF1R (insulin like growth factor 1 receptor)
- IGFALS (insulin like growth factor binding protein acid labile subunit)
- IKBKE (inhibitor of nuclear factor kappa B kinase subunit epsilon)
- IL22RA1 (interleukin 22 receptor subunit alpha 1)
- IQGAP1 (IQ motif containing GTPase activating protein 1)
- ITCH (itchy E3 ubiquitin protein ligase)
- KCMF1 (potassium channel modulatory factor 1)
- KCND3 (potassium voltage-gated channel subfamily D member 3)
- KDR (kinase insert domain receptor)
- KIAA0319L (KIAA0319 like)
- KLK13 (kallikrein related peptidase 13)
- LOC100170939
- LSR (lipolysis stimulated lipoprotein receptor)
- MAPK13 (mitogen-activated protein kinase 13)
- MAPKAPK2 (MAPK activated protein kinase 2)
- MBNL2 (muscleblind like splicing regulator 2)
- METTL4 (methyltransferase 4, N6-adenosine)
- MYL9 (myosin light chain 9)
- NKAPD1 (NKAP domain containing 1)
- NOC2L (NOC2 like nucleolar associated transcriptional repressor)
- NPHP4 (nephrocystin 4)
- NRIP3 (nuclear receptor interacting protein 3)
- OSBPL2 (oxysterol binding protein like 2)
- P2RY14 (purinergic receptor P2Y14)
- PAFAH1B3 (platelet activating factor acetylhydrolase 1b catalytic subunit 3)
- PHC1 (polyhomeotic homolog 1)
- PIP4K2B (phosphatidylinositol-5-phosphate 4-kinase type 2 beta)
- RECK (reversion inducing cysteine rich protein with kazal motifs)
- REEP5 (receptor accessory protein 5)
- RPAP1 (RNA polymerase II associated protein 1)
- RUVBL1 (RuvB like AAA ATPase 1)
- SHC1 (SHC adaptor protein 1)
- SYPL1 (synaptophysin like 1)
- TCF12 (transcription factor 12)
- TJP1 (tight junction protein 1)
- TM9SF3 (transmembrane 9 superfamily member 3)
- TRAM2 (translocation associated membrane protein 2)
- TSPAN3 (tetraspanin 3)
- ZNF132 (zinc finger protein 132)
